Organism: Homo sapiens
Source: Enrichr library Diabetes Perturbations GEO 2022
Set type: genes differentially expressed in disease samples or models against controls
Resource: https://appyters.maayanlab.cloud/#/Gene_Expression_T2D_Signatures

Down-regulated or lower (185):
FKBP1B, DENND4A, CNTFR, OGDHL, CYTL1, SLC38A4, FHOD3, B3GALNT1, SLC2A2, RIMBP2, PSAP, G6PC2, STXBP1, PDYN, NRXN1, GPX2, MNS1, PEG3, P2RY1, RET, CD74, FAM171B, C8B, FMN2, DISP2,
ECE2, TAAR1, SAXO6, OLFM4, SLC6A17, TRPM3, RAPGEF4, CORO2B, SFRP5, ITIH4, SYTL4, TMIGD3, IL1R1, UPB1, RHOBTB1, PHACTR1, FAM135B, SCG3, TMOD2, TMEM215, PPP1R1A, PRNP, TMEM130, KIF1A, ADRA2A,
FRZB, EMB, FBXL2, PCSK1, LGI1, RFX6, TSPAN7, SLC7A14, AP3B2, SLC24A2, BACE2, PCSK2, DENND4C, PAM, VSNL1, FABP7, PRSS53, GRIN1, KCNMA1, CADPS, GPR158, SPHKAP, CACNA1C, MAPK10, PLA2G1B,
ABAT, SLC9A7, ABCC8, RTP4, KCNMB2, KIF12, CLN6, HEPACAM2, SYT4, RGS7, CCL19, TTC28, TMEM59L, CHRNB2, ROBO2, GDAP2, ENPP2, CHIC1, CNTN1, PAPSS2, PRUNE2, EML5, KCNK16, VWA5B2, FILIP1,
OAS2, SLC30A8, SUOX, SCRN1, CERKL, ATP2A3, USH2A, HAPLN4, REG3A, NELL1, SLC35D3, NIPAL1, PCLO, PHYHIP, ATP8A1, SLC7A2, CPEB1, GBP4, TOR3A, LGALS3BP, DAPL1, HEXA, ZDHHC22, SERPINA10, ANKS4B,
GDAP1, DACH1, TSGA10, GNG12, EPB41L3, MANEAL, SEZ6L2, KCNH6, INSRR, TOX3, IFIT1, GJD2, SCNN1B, SYT13, P2RY6, STMN3, SPOCK1, UNC80, ENO2, WNT4, SIRPA, IDS, ENTPD3, GTF3C2, PTPRN,
ZDHHC2, PDE5A, UCN3, PNLIP, UNC13A, GNAO1, ENPP5, EYA1, TAT, SYT7, PLA2G2F, SEZ6L, CCL5, GPR137B, CDH8, ATP6V1B2, NTRK2, TMEM63C, SLC43A2, MAP3K15, CXCL9, NKX6-1, DIO1, PRLR, NPY,
GBP2, CKB, RASGRF1, TMEM163, SYP, VDR, GAL, ICA1L, CAMK2B, S100A4

Gene list: GSE41203 6Wks NonObeseDiab Mm Chip Islets
Study: GSE41203
